Organism: Homo sapiens
Source: CM4AI KOLF21J CRISPRi Gene Perturbation Atlas, Harmonizome

Up-regulated genes (246):
ABCA8, ABCC12, ABCD2, ABLIM3, ADRB3, AKAP8L, AKR1B15, ALDH3B1, ALOX15B, ALX4, ANKRD34A, ANKRD55, APBB1IP, ARHGAP5, ASGR2, ASPA, ATG13, ATOH1, ATP6V1B2, ATP8A1, B3GALT6, C10orf88, C5AR2, CACNG1, CALHM3,
CASQ1, CBY2, CCDC13, CCL5, CFHR1, CGB3, CHCHD7, CLCA2, CLDN9, CLIC1, CNTN6, COLGALT1, COX4I2, CPO, CRTAM, CRYBB2, CSDC2, CTAGE15, CXorf58, CYP3A4, CYP4A22, DACH1, DDC, DEFB135, DMRTC1B,
DNAAF3, DNAJB13, DRP2, DYNLRB2, EMILIN1, EMX2, EPO, FAIM2, FAM153A, FAM187B, FAM228A, FAM237A, FAM240A, FAM81B, FBXO2, FBXW10B, FGF17, FGFBP1, FNDC9, FOXRED2, FRMD3, GABRD, GJA9, GJD4, GNPDA1,
GOLGA6B, GOLGA8Q, GON7, GP5, GPALPP1, GPR162, GPR4, GPR62, GREM2, GUCY2D, H2BC17, H2BW1, HBB, HBZ, HEMGN, HEPN1, HINT3, HLX, HORMAD2, HOXA7, HRG, HSD17B7, HSF4, HTR1B, ICAM5,
IER5L, IGSF8, IL16, INHBC, INSYN1, IRF8, JAML, KCTD4, KDM3B, KIF13A, KL, KLF1, KLHDC1, LCN1, LOXL2, LRRC24, LRRN4CL, MADCAM1, MAGEA10, MAGOH, MCHR1, MCHR2, MEIOSIN, MFRP, MFSD6L,
MMADHC, MR1, MS4A12, MS4A15, MT3, MTCP1, MUC22, NDFIP2, NDUFB6, NEUROD2, NFKBIB, NKX6-2, NOP2, NOX1, NOXO1, NPM2, NUDT15, NXPH3, ODF2, OPN5, OR11A1, OR4M2, OR52N4, OR56A3, OR56A5,
OR6J1, OR8A1, OSGIN1, OST4, P2RY6, PABPC1L2B, PAX7, PCDHB9, PDF, PDZRN3, PHF19, PHLPP2, PIGZ, PLGLB2, PMP2, PNLDC1, PODN, PON1, POU3F3, PRRC2B, PRSS53, PRSS55, PRSS56, PSMA5, PUF60,
PYROXD2, RETNLB, RFX6, RNASE6, RNF130, RPA4, RPS6KA2, RRP15, RSPH6A, RTL9, RUFY4, S100A4, S100G, SAA4, SAMD5, SERPINB8, SIGLEC16, SLC22A24, SLC6A18, SOSTDC1, SPACA3, SPATA22, SPATA31H1, SPEGNB, SPMIP3,
ST18, ST8SIA3, STKLD1, STMND1, STON2, TAMALIN, TAS2R13, TAS2R50, TBC1D26, TBX10, TBX22, TCEA3, TDO2, TENM3, TEX12, TEX48, THEM5, THG1L, TM4SF1, TMEM176B, TMEM275, TMEM40, TMPPE, TMSB15B, TRIM15,
TSLP, TSPYL6, TSSK4, TUBB1, TXN, UBQLNL, ULBP1, UNC13C, UNC45B, USP50, VTCN1, VWF, VXN, WFDC1, XAF1, ZC2HC1B, ZNF593OS, ZNF605, ZNF655, ZNF662, ZNF835

Silenced gene: OBSL1
